# LJP009 MCF7 24H-JNK-IN-5A-0.37

Organism: Homo sapiens
Source: Enrichr library LINCS L1000 Chem Pert
Set type: genes differentially expressed after treatment with a drug or compound
Resource: https://clue.io/

Up-regulated or higher (65):
PRR7, CD9, MAP1B, CCND2, RNF11, TGFBI, RPS6KA1, ALDH1A3, CTSL, MT1X, MAGEA6, PLK2, TPM1, MT1G, DLK1, INHBB, LYPD1, SOX11, ID1, HMOX1, PRSS21, CAPN2, FGF13, TMEM158, SMAD3,
MAGEA3, MT1F, ACSL1, PHLDA1, CRIM1, MT1HL1, NR3C1, CLPX, FABP4, COCH, GAL, TBC1D4, FOSL1, AKAP8L, MT1H, IGHM, KIF20A, ID4, LRRFIP1, CCN1, JMJD6, AURKA, TCL1A, MT1E, RTN4,
IFRD2, MAGEA12, SERPING1, ALDH1A2, TNNT1, BRD2, HOMER1, BAG2, SDC2, CCN2, TARP, TCF3, GOLGA8A, PODXL, ITGB5

Down-regulated or lower (77):
GINS1, VGLL4, TACSTD2, IGFBP4, BEX4, FIS1, KLK5, KLK10, VLDLR, WFDC2, ESR1, NR1H2, MXRA5, ARMCX2, TSPAN13, PLXNC1, HNRNPH2, MAP2K6, AHR, MAPT, SERPINA6, TOP2A, PSMD10, GNPDA1, IFI27,
CFB, ALDH6A1, GLS, MAGT1, HS3ST1, UBE2A, TSPAN6, HADH, SLC4A7, GATA3, IGL, TFF1, RNASE4, COBLL1, CDK1, NTRK2, IGF1R, SCGB2A1, CXCL14, GSPT2, CCNF, TCEAL9, TCEAL1, FCGBP, CTSK,
CDCA4, SEL1L, MTHFD2, UBE2C, PPP1R3C, G3BP1, ANG, GPNMB, TMED10, MDK, DNAJB1, HPRT1, SPINK1, HES1, MBP, SFRP4, HPGD, DEPP1, AKR1C3, SLC4A4, IFI44L, UCP2, PDCD4, CHEK2, CGRRF1,
PACSIN3, GALNT6
